Gene list: DPY30
Species: Homo sapiens
Database: Harmonizome dataset CM4AI KOLF21J CRISPRi Gene Perturbation Atlas
Description: dpy-30 homolog (C. elegans). DPY30 is a component of a Set1-like multiprotein histone methyltransferase complex (Cho et al., 2007 [PubMed 17500065]).[supplied by OMIM, May 2008] (NCBI Entrez Gene Database, 84661)
Set type: gene perturbation
Association: gene-gene perturbation associations by differential expression of gene A following perturbation of gene B
Measurement: gene expression by RNA-seq

Increased expression (447):
SVEP1, DENND2D, C10orf90, ITPRID1, MICAL2, ZNF285, SPX, TRPM2, CLEC4A, CD300A, ASIC2, ATXN1, OR2B6, KCNK4, DCST2, USP26, NPIPB9, AADACL3, SCARF1, TREH, SLCO2B1, HIC1, PIRT, CSNK2A3, ASPA,
ACTR3C, PRAP1, MYO16, PFN4, GPRC6A, PLPP4, TENT5C, VWA3B, SLC22A24, MAPK8IP2, SCGN, RBBP8NL, CXCR2, PRM1, ABI3BP, STAC2, MROH2B, TRIM74, ADGB, ADAMTSL5, IRS4, SLC39A4, SFTPD, RFPL2, SPRR1B,
BIRC3, ADAD1, TNFRSF6B, CD160, SLC35G5, DPEP2, ZNF662, CCNB3, AZGP1, LILRA4, SH2D6, WT1, AADACL4, LILRB3, TXNDC8, LRRC10B, LCN12, TLDC2, DNAH2, SGCG, CMSS1, PCDHGA11, AMELX, HRG, GRM6,
WFDC11, R3HDML, LKAAEAR1, NEUROD4, MAGEC3, ASCL1, EI24, GGN, NR4A3, FAM9C, GAD1, TAS2R10, KCNE1, PSCA, CD69, CRH, DLX4, LGI1, GNRHR, ATOH1, DHRS9, CORO6, ATP1A4, AIFM3, OIT3,
PRR29, SLC22A6, AHSG, KRABD1, PTH1R, LINGO3, AVPR1B, DNAAF1, SPRR2A, SLC2A2, TFF2, SMPX, ADRB1, MYEOV, WNT16, SPATA25, SPATA22, ABCA9, MSGN1, WBP11, PLEK2, DDC, SEPTIN14, ACKR5, PRR20G,
NOTCH2NLB, NHERF4, TMT1B, CIMAP1B, TMEM238L, SMIM31, GSG1L2, ACP4, TEX13C, NFILZ, FNDC11, VXN, CABCOCO1, TOMT, STING1, DDTL, CNTFR, EXOC3L1, LIPK, IZUMO1, OR2A7, DNAI1, DNMT3L, CPNE5, FLG,
NTRK1, TPBGL, GUCY1A1, TNFRSF13B, NR1H4, ASB15, MAP3K7CL, SLC5A1, SDR9C7, OR52A5, PCDHB11, TMIE, PRR4, PIWIL1, PIWIL3, KLRF1, NHLRC1, IL5, DMBX1, CXCL14, PTP4A1, FCER2, BICD1, CCR6, EDAR,
MAGEB1, MAGEB2, CLDN9, TUBA3D, CD1D, GPRC5D, ALOX15B, SAMD5, CHRNA6, CFAP47, RORA, RORC, TTC16, RGCC, NRIP2, KRT17, ISL2, EPHA10, ITGB7, ZMYND12, WDFY4, PGR, DNAJC22, NR5A1, TOPAZ1,
RBM24, ELANE, TG, FOSB, CRTAM, COX7B2, ZP4, RBCK1, IL17REL, GML, GNA15, KLHL41, BCL2A1, KLF1, LRRIQ3, BTNL3, ADGRA1, LRCOL1, CST7, HAVCR1, STAB1, EVPLL, NGB, PCDHGA4, TIGIT,
CAGE1, TBXA2R, CDH10, C16orf78, APOH, EFCAB3, SDSL, FCER1G, MMEL1, MEIS2, TRAM1L1, PTCRA, TRPM8, SERPINB8, GPR149, CXorf49C, CHIA, ZPLD1, DRC7, TGM7, TGM4, SMPD3, FKBP1C, ZNF831, NELL1,
GABRG1, ADRA1B, CETP, LAMP3, LAMP5, CFAP126, RGS8, SLC36A2, UPK1B, AMER2, EPO, LHX5, KCNK15, PXT1, STMND1, RHAG, POU4F1, WFDC10A, ERVV-2, OR52N2, LGALS14, RPL8, MRPS12, PARD3B, SPMIP2,
CRYAB, SPN, COMMD2, ILDR2, SNCG, RIT2, TIMM8A, SETD5, NDUFAF6, NR3C1, PPRC1, SAMD4A, MGAT1, NDUFA10, PRPF38A, LTO1, CHCHD3, C8orf34, POLN, TRHDE, MYSM1, STARD13, TAF4B, MCRIP1, DTNA,
UACA, MORC2, CSNK1G2, OSCAR, HMGCLL1, ESR1, C1QTNF1, SNU13, RBM4, DUSP1, ATP5MC1, ARHGAP26, DR1, HM13, TSPYL1, ZFP2, SGMS1, DCTN5, PEX12, FAM163A, ZPBP, STXBP1, KAZN, RYR1, LRP1B,
STAU1, POLR1E, SP140, UBA7, MSC, PIK3C2G, ZNF446, LYAR, DPPA3, HMGB3, ADCY8, MON2, TYW1B, UBA52, POP7, ZNF530, TMEM205, EPB41L5, FRRS1, FARSA, RTL8C, PAFAH2, CYB5B, C2orf68, ETV4,
JAZF1, PLEKHA8, TNFRSF21, SC5D, ENC1, PRKG1, TMEM216, FOXP1, DNM3, GADD45GIP1, DRAP1, APOL2, UTP15, CDH7, PCED1B, FGD3, CCDC8, MRPS22, ARMC3, HTR2B, FOXK2, DZANK1, RAB10, SERF2, MAST4,
RGS16, SLC6A16, CLTB, ARIH2, STUB1, NAA10, SDCCAG8, CNBD1, SOCS1, ZNF2, POPDC3, NUDT2, NRSN1, PIH1D2, NRG4, FYB2, PCDHGA1, COL6A3, KPNA4, RFLNB, GNL2, HDLBP, VPS53, DIDO1, GGH,
CFAP95, CDC23, ITGB4, CFAP43, TMEM232, TGIF2, COL21A1, TJP2, ZIK1, HPGD, PA2G4, NDUFAF8, VARS2, ERLEC1, CAB39, ZBTB2, ASCC3, FRMPD4, NAV3, ACSBG1, TALDO1, COX6A1, WIPI2, MRPL18, POLR3E,
PRAG1, NEDD4L, SLC2A7, KLK10, SLC50A1, ATP6AP2, ARRDC4, RBM26, PRKAB2, SPG11, BCL2L1, DLD, THRA, ZNF277, SAFB2, ATP5F1E, FLVCR1, REX1BD, UBE2O, TMT1A, HSCB, ZNF263

Decreased expression (280):
STMN2, TMSB15A, HPD, DPY30, SSUH2, TMEM74, ELAPOR1, SH3RF2, RPL10, PRDX6, SPHK1, KCNF1, SH3BGRL3, PEBP4, NOTO, KLK7, TLR5, ARHGEF25, ZNF804A, EID3, ZNF572, OR9H1, EBF4, RARRES2, CCND1,
WAS, AQP3, SLC10A4, TPGS2, CHL1, GGT7, TDRD1, PRODH, EEF1A1, RAB33A, TUBA1B, RASSF10, H2AC21, EXD1, MGARP, GOLGA8H, SEZ6L, MESP2, PRSS53, CA1, PLD6, CSP2, BCAT1, ID3, ACOXL,
CCDC85C, FTL, IFT70A, GLUL, CRABP1, MMP17, MORF4L2, MAGED1, JAKMIP2, SIAH2, DEF6, CDH12, JAG2, FGFR3, STMN1, CD74, COL1A2, PTPRK, COCH, CCT5, SELENOM, ERBB2, CENPV, MRPS2, TMSB10,
GSTP1, FSCN1, MYH3, DDX47, DBNDD2, NBPF14, LHFPL2, SGSM2, TARBP1, TMEM98, MIF, ASB16, FADS2, TMEM238, CEP68, DCHS1, BMP1, RPS12, HYAL2, ANGPTL2, PKIB, PPP1CB, TMEM38A, DEPDC1B, TBCK,
SLC25A21, CKB, BEX4, RNF169, CDNF, ASIP, SUMO3, FANCL, ADAT1, LEMD2, UBE2E1, GMPS, UBB, CHDH, SAMD1, GUSB, MICALL2, CD101, MPZ, SYNPO2L, DHX34, SSH3, ATIC, TAF1D, BEX1,
C12orf56, C5AR1, SFXN5, PMPCA, NAXD, ANP32B, GABARAP, HSPD1, PSMD6, ITGAV, MFF, PSAT1, MIPOL1, CHD7, KCNN1, HNRNPH3, STAMBPL1, PSMA2, ROR2, TCEAL4, ENTREP2, ATR, ZIC2, CHMP6, KCTD8,
GALNT14, HSPA12B, CIRBP, CSRP2, SMCO4, ZNF737, IL20RA, PER1, L3MBTL4, PPP2R2C, ZNF333, HMGB1, ACTG1, RERE, SH3YL1, SDK1, SLC16A14, ABHD2, TFG, SACK1E, IGF2BP1, CYB561A3, CEP164, GTF3C6, RAB11B,
XPO7, CYP39A1, PODXL, EFS, RPL22L1, RAPH1, ZNF444, MSN, FARP1, ELP6, SCML2, AP2M1, GPSM3, ZFP36L2, YBX2, WIPF3, NLN, DERA, ADAM23, MGST1, NCS1, TNFAIP1, SLC38A1, INVS, PEPD,
NAALADL1, DMKN, CYYR1, DBI, KCNK10, ENPP5, CKMT1B, SCUBE1, XBP1, COL16A1, HLA-B, NDUFAF7, SPEN, IMMP2L, FAR2, CDC14B, PKD1, RNF212, RAD51D, FZD8, KLRD1, TSPAN7, RANBP17, CKS1B, SLC39A10,
MARVELD2, PLPP2, SCAF11, ADARB2, APLP2, NMU, FBXO24, RCOR1, POLR2M, C12orf57, MTDH, SBF2, KRT19, RPSA2, BAALC, NRXN3, XKR6, RASD2, MACROH2A1, RIPOR2, HFE, LOC112694756, C11orf52, RHOV, NAGS,
LGR6, SNAP23, ZNF775, IFNAR2, LFNG, PTPRZ1, DRC8, CCDC71L, NFKBIL1, BEX2, HSD17B4, HDAC2, CBR1, S100A6, ILKAP, SLC39A14, NEK4, ZNF418, DNA2, TCEAL3, L1TD1, ATP5MC2, TMEM123, RGPD2, VIM,
BZW1, ZSWIM1, IDH1, ACAT2, PRR3
